Organism: Homo sapiens
Source: Harmonizome dataset CMAP Signatures of Differentially Expressed Genes for Small Molecules
Set type: small molecule perturbation
Association: gene-small molecule associations by differential expression of gene following small molecule perturbation
Measurement: gene expression by microarray

Increased expression (100):
- ACVR1B (activin A receptor type 1B)
- ADRA1A (adrenoceptor alpha 1A)
- ALOX5 (arachidonate 5-lipoxygenase)
- ATP2A1 (ATPase sarcoplasmic/endoplasmic reticulum Ca2+ transporting 1)
- B9D1 (B9 domain containing 1)
- BIN1 (bridging integrator 1)
- BLK (BLK proto-oncogene, Src family tyrosine kinase)
- CASP4 (caspase 4)
- CCDC57 (coiled-coil domain containing 57)
- CCKBR (cholecystokinin B receptor)
- CLEC4A (C-type lectin domain family 4 member A)
- CNKSR2 (connector enhancer of kinase suppressor of Ras 2)
- CPED1 (cadherin like and PC-esterase domain containing 1)
- CRIP1 (cysteine rich protein 1)
- CTNNA2 (catenin alpha 2)
- CYLD (CYLD lysine 63 deubiquitinase)
- CYP2C19 (cytochrome P450 family 2 subfamily C member 19)
- CYP2D6 (cytochrome P450 family 2 subfamily D member 6 (gene/pseudogene))
- DGKQ (diacylglycerol kinase theta)
- DICER1 (dicer 1, ribonuclease III)
- DIO2 (iodothyronine deiodinase 2)
- DNAI2 (dynein axonemal intermediate chain 2)
- DNM3 (dynamin 3)
- DRD1 (dopamine receptor D1)
- EDA (ectodysplasin A)
- FOXG1 (forkhead box G1)
- GADD45GIP1 (GADD45G interacting protein 1)
- GCKR (glucokinase regulator)
- GNG7 (G protein subunit gamma 7)
- GPR15 (G protein-coupled receptor 15)
- GSK3A (glycogen synthase kinase 3 alpha)
- GSTA1 (glutathione S-transferase alpha 1)
- HOXD1 (homeobox D1)
- HUS1 (HUS1 checkpoint clamp component)
- ICA1 (islet cell autoantigen 1)
- IL1B (interleukin 1 beta)
- IL2 (interleukin 2)
- IL4R (interleukin 4 receptor)
- ITGA2B (integrin subunit alpha 2b)
- JMJD6 (jumonji domain containing 6, arginine demethylase and lysine hydroxylase)
- KCNQ2 (potassium voltage-gated channel subfamily Q member 2)
- KIF13B (kinesin family member 13B)
- KRT31 (keratin 31)
- KRT83 (keratin 83)
- LAIR1 (leukocyte associated immunoglobulin like receptor 1)
- LDLRAD4 (low density lipoprotein receptor class A domain containing 4)
- LIMK1 (LIM domain kinase 1)
- LLPH (LLP homolog, long-term synaptic facilitation factor)
- LRP1B (LDL receptor related protein 1B)
- MAF (MAF bZIP transcription factor)
- MAP4 (microtubule associated protein 4)
- MAPK14 (mitogen-activated protein kinase 14)
- MEF2D (myocyte enhancer factor 2D)
- MFGE8 (milk fat globule EGF and factor V/VIII domain containing)
- MGC2889 (uncharacterized protein MGC2889)
- MMP24 (matrix metallopeptidase 24)
- MUC5AC (mucin 5AC, oligomeric mucus/gel-forming)
- MYO15A (myosin XVA)
- N4BP2L1 (NEDD4 binding protein 2 like 1)
- NACA2 (nascent polypeptide associated complex subunit alpha 2)
- NCLN (nicalin)
- NF1 (neurofibromin 1)
- NF2 (NF2, moesin-ezrin-radixin like (MERLIN) tumor suppressor)
- NOTCH3 (notch receptor 3)
- NOX1 (NADPH oxidase 1)
- NR6A1 (nuclear receptor subfamily 6 group A member 1)
- NUPR1 (nuclear protein 1, transcriptional regulator)
- OASL (2'-5'-oligoadenylate synthetase like)
- OLAH (oleoyl-ACP hydrolase)
- PASK (PAS domain containing serine/threonine kinase)
- PDE6B (phosphodiesterase 6B)
- PDK4 (pyruvate dehydrogenase kinase 4)
- PMEL (premelanosome protein)
- POU2F3 (POU class 2 homeobox 3)
- PRSS12 (serine protease 12)
- QTGAL (queuosine-tRNA galactosyltransferase)
- RABEP2 (rabaptin, RAB GTPase binding effector protein 2)
- RAC2 (Rac family small GTPase 2)
- RBFOX1 (RNA binding fox-1 homolog 1)
- RGS12 (regulator of G protein signaling 12)
- SCUBE3 (signal peptide, CUB domain and EGF like domain containing 3)
- SLC12A6 (solute carrier family 12 member 6)
- SLC49A3 (solute carrier family 49 member 3)
- SLC6A6 (solute carrier family 6 member 6)
- SLPI (secretory leukocyte peptidase inhibitor)
- SOCS3 (suppressor of cytokine signaling 3)
- TAF9B (TATA-box binding protein associated factor 9b)
- TAOK2 (TAO kinase 2)
- TMLHE (trimethyllysine hydroxylase, epsilon)
- TMPRSS2 (transmembrane serine protease 2)
- TSPAN32 (tetraspanin 32)
- TTLL5 (tubulin tyrosine ligase like 5)
- TUBA3C (tubulin alpha 3c)
- UPK3B (uroplakin 3B)
- WNT1 (Wnt family member 1)
- WNT3 (Wnt family member 3)
- WSCD1 (WSC domain sialate O sulfotransferase 1)
- ZNF215 (zinc finger protein 215)
- ZNF639 (zinc finger protein 639)
- ZNF76 (zinc finger protein 76)

Decreased expression (99):
- ADCY7 (adenylate cyclase 7)
- AKR1B1 (aldo-keto reductase family 1 member B)
- ATP10D (ATPase phospholipid transporting 10D (putative))
- B3GALT4 (beta-1,3-galactosyltransferase 4)
- BFSP1 (beaded filament structural protein 1)
- CEMIP2 (cell migration inducing hyaluronidase 2)
- CEP97 (centrosomal protein 97)
- CFD (complement factor D)
- CTAGE9 (CTAGE family member 9)
- CTSF (cathepsin F)
- CYP1A1 (cytochrome P450 family 1 subfamily A member 1)
- DBF4B (DBF4B-CDC7 kinase regulatory subunit)
- DGCR11 (DiGeorge syndrome critical region gene 11)
- DGKE (diacylglycerol kinase epsilon)
- DMTN (dematin actin binding protein)
- DSCAM (DS cell adhesion molecule)
- EMID1 (EMI domain containing 1)
- EXD3 (exonuclease 3'-5' domain containing 3)
- FAM169A (family with sequence similarity 169 member A)
- GABRB2 (gamma-aminobutyric acid type A receptor subunit beta2)
- GMPR (guanosine monophosphate reductase)
- GPR143 (G protein-coupled receptor 143)
- GRAMD4 (GRAM domain containing 4)
- H4C1 (H4 clustered histone 1)
- INF2 (inverted formin 2)
- INKA2 (inka box actin regulator 2)
- KANSL1L (KAT8 regulatory NSL complex subunit 1 like)
- KLC2 (kinesin light chain 2)
- KLF2 (KLF transcription factor 2)
- KLHL28 (kelch like family member 28)
- KPNA5 (karyopherin subunit alpha 5)
- LAMA3 (laminin subunit alpha 3)
- LHX6 (LIM homeobox 6)
- LIN7A (lin-7 cell polarity scaffold A)
- LIN7B (lin-7 cell polarity scaffold B)
- LMO2 (LIM domain only 2)
- MACF1 (microtubule actin crosslinking factor 1)
- MAP3K1 (mitogen-activated protein kinase kinase kinase 1)
- MAST3 (microtubule associated serine/threonine kinase 3)
- MEFV (MEFV innate immunity regulator, pyrin)
- MPP3 (MAGUK p55 scaffold protein 3)
- MRPL41 (mitochondrial ribosomal protein L41)
- MRPS18C (mitochondrial ribosomal protein S18C)
- MTCL1 (microtubule crosslinking factor 1)
- N4BP3 (NEDD4 binding protein 3)
- NBEAL2 (neurobeachin like 2)
- NDUFAF7 (NADH:ubiquinone oxidoreductase complex assembly factor 7)
- NOL10 (nucleolar protein 10)
- NOL12 (nucleolar protein 12)
- OPA3 (outer mitochondrial membrane lipid metabolism regulator OPA3)
- PALS2 (protein associated with LIN7 2, MAGUK p55 family member)
- PC (pyruvate carboxylase)
- PCDHA9 (protocadherin alpha 9)
- PCDHB3 (protocadherin beta 3)
- PIM2 (Pim-2 proto-oncogene, serine/threonine kinase)
- PLA2G3 (phospholipase A2 group III)
- PLEKHO1 (pleckstrin homology domain containing O1)
- PPP1R3C (protein phosphatase 1 regulatory subunit 3C)
- PRICKLE3 (prickle planar cell polarity protein 3)
- PRSS22 (serine protease 22)
- RAB11FIP5 (RAB11 family interacting protein 5)
- RGS2 (regulator of G protein signaling 2)
- RNF39 (ring finger protein 39)
- RPAP1 (RNA polymerase II associated protein 1)
- S100A9 (S100 calcium binding protein A9)
- SAYSD1 (SAYSVFN motif domain containing 1)
- SCGB2A2 (secretoglobin family 2A member 2)
- SDC3 (syndecan 3)
- SKI (SKI proto-oncogene)
- SLC2A6 (solute carrier family 2 member 6)
- SLC35C1 (solute carrier family 35 member C1)
- SLC3A1 (solute carrier family 3 member 1)
- SLC5A5 (solute carrier family 5 member 5)
- SLC67A1-AS (SLC67A1 antisense RNA)
- SOX12 (SRY-box transcription factor 12)
- SOX3 (SRY-box transcription factor 3)
- SPSB1 (splA/ryanodine receptor domain and SOCS box containing 1)
- STEAP1 (STEAP family member 1)
- STRA6 (signaling receptor and transporter of retinol STRA6)
- TAFAZZIN (tafazzin, phospholipid-lysophospholipid transacylase)
- TEP1 (telomerase associated protein 1)
- TGFBR3 (transforming growth factor beta receptor 3)
- TH (tyrosine hydroxylase)
- TM6SF1 (transmembrane 6 superfamily member 1)
- TMEM120B (transmembrane protein 120B)
- TMEM209 (transmembrane protein 209)
- TMEM53 (transmembrane protein 53)
- TNFRSF14 (TNF receptor superfamily member 14)
- TRIM5 (tripartite motif containing 5)
- TRPV1 (transient receptor potential cation channel subfamily V member 1)
- TTC33 (tetratricopeptide repeat domain 33)
- TUBG2 (tubulin gamma 2)
- VGF (VGF nerve growth factor inducible)
- XRCC3 (X-ray repair cross complementing 3)
- YEATS2 (YEATS domain containing 2)
- ZNF10 (zinc finger protein 10)
- ZNF408 (zinc finger protein 408)
- ZNF573 (zinc finger protein 573)
- ZNF747 (zinc finger protein 747)

Gene list: isradipine-5447
